# BRD-K19309090_-666_MCF7_6.0_h_10.0_um

Organism: Homo sapiens
Source: Harmonizome dataset LINCS L1000 CMAP Signatures of Differentially Expressed Genes for Small Molecules
Set type: small molecule perturbation
Association: gene-small molecule associations by differential expression of gene following small molecule perturbation
Measurement: gene expression by L1000 assay

Increased expression (59):
- JAG1 (jagged canonical Notch ligand 1)
- PDE4A (phosphodiesterase 4A)
- POSTN (periostin)
- DPYD (dihydropyrimidine dehydrogenase)
- TRDV3 (T cell receptor delta variable 3)
- LPAR6 (lysophosphatidic acid receptor 6)
- KRT15 (keratin 15)
- CLCA4 (chloride channel accessory 4)
- 1060P11.3
- ALB (albumin)
- OLFM4 (olfactomedin 4)
- NIBAN1 (niban apoptosis regulator 1)
- MMP7 (matrix metallopeptidase 7)
- CD9 (CD9 molecule)
- LY6D (lymphocyte antigen 6 family member D)
- VPS72 (vacuolar protein sorting 72 homolog)
- MTSS1 (MTSS I-BAR domain containing 1)
- TRD (T cell receptor delta locus)
- AFP (alpha fetoprotein)
- TTN (titin)
- CRYBG1 (crystallin beta-gamma domain containing 1)
- APOA2 (apolipoprotein A2)
- A2M (alpha-2-macroglobulin)
- SNCA (synuclein alpha)
- NEB (nebulin)
- CCL20 (C-C motif chemokine ligand 20)
- AQP9 (aquaporin 9)
- KRT13 (keratin 13)
- CLCA2 (chloride channel accessory 2)
- EMP1 (epithelial membrane protein 1)
- MAP3K7CL (MAP3K7 C-terminal like)
- ENC1 (ectodermal-neural cortex 1)
- RCBTB2 (RCC1 and BTB domain containing protein 2)
- KRT5 (keratin 5)
- ZIC1 (Zic family zinc finger 1)
- ORM1 (orosomucoid 1)
- PLCB1 (phospholipase C beta 1)
- MME (membrane metalloendopeptidase)
- GNLY (granulysin)
- PEG10 (paternally expressed 10)
- CAST (calpastatin)
- AKR1B10 (aldo-keto reductase family 1 member B10)
- APOB (apolipoprotein B)
- FGG (fibrinogen gamma chain)
- PPP1R3C (protein phosphatase 1 regulatory subunit 3C)
- ARL4C (ARF like GTPase 4C)
- VNN1 (vanin 1)
- IGF2BP3 (insulin like growth factor 2 mRNA binding protein 3)
- MYL2 (myosin light chain 2)
- CD52 (CD52 molecule)
- ROBO1 (roundabout guidance receptor 1)
- TCF7L2 (transcription factor 7 like 2)
- TF (transferrin)
- S100A9 (S100 calcium binding protein A9)
- CASP1 (caspase 1)
- KCNJ2 (potassium inwardly rectifying channel subfamily J member 2)
- FGFR3 (fibroblast growth factor receptor 3)
- SPON2 (spondin 2)
- HOPX (HOP homeobox)

Decreased expression (44):
ACTN1, ADAMTS1, AGR2, ALCAM, APOD, AQP1, ASCL1, CHGB, COMP, CXCL12, DNAJC12, ENPP2, ESR1, FOLR1, GCH1, GPX3, HOXC6, HSPB8, IGFBP4, IRF8, LAMP5, LGALS3BP, LXN, LY86, MAP7,
MAPT, MARCKSL1, MATN2, NEBL, NFIB, NNMT, NR2F2, NUP58, RET, SLC27A2, TCN1, TENT5A, TFF1, TGFBR2, TIMM9, TPD52L1, TSPAN13, UGCG, VAT1
